Gene set: LCORL
Organism: Homo sapiens
Source: Harmonizome dataset CM4AI KOLF21J CRISPRi Gene Perturbation Atlas
Set type: gene perturbation
Association: gene-gene perturbation associations by differential expression of gene A following perturbation of gene B
Measurement: gene expression by RNA-seq
ligand dependent nuclear receptor corepressor-like. This gene encodes a transcription factor that appears to function in spermatogenesis. Polymorphisms in this gene are associated with measures of skeletal frame size and adult height. Alternative splicing results in multiple transcript variants. [provided by RefSeq, Oct 2009] (NCBI Entrez Gene Database, 254251)

Increased expression (231):
UPK3A, WT1, DSG3, CD300A, CCL3L3, TNFSF18, GYPB, PBOV1, ARSF, TRPV5, ADTRP, MILR1, PCDHB8, SOX1, ZACN, PARP3, ALOX15, SLC46A2, PPBP, CX3CL1, TMEM176A, MGAM2, SFTPB, ARRDC5, FAM81B,
SNAI2, PRG2, IRX4, NEUROD1, OXER1, PPP1R3G, ZPLD1, PADI6, EPHB3, SPACA5, OVCH1, SLC28A2, KHDC3L, SOWAHB, SHE, GNG13, WNT8B, TREML2, JCHAIN, MYO1A, TTC36, DRC5, CCDC9B, PYM1, GBP6,
SPI1, SPATA31C2, PIRT, ASB4, GPR37L1, LY6H, MIGA1, CCDC187, CFAP100, CIMIP4, DAAM2-AS1, CPNE8-AS1, C17orf113, LOC124906010, MDFIC2, H3C13, H3-4, CBY2, UGT2B4, FAM228A, CACNA1S, CALCA, NXPE1, KLHL30, CYP26C1,
FPR1, SLC22A11, SLC22A10, TARP, RNF113B, LYLDT1, BARHL1, HTR3B, PRDM7, RNF186, LTB, WDR93, TIMD4, GJD4, PRR4, NPFF, FOLR1, TMPRSS15, TBPL2, NPHS2, CPA3, PAGE4, HUS1B, MAB21L3, POU2AF1,
COX6A2, DRD2, SULT2A1, SPO11, GML, A3GALT2, CLIC5, MRLN, ERICH6, UBQLNL, CYP2A6, SLC7A9, TBC1D10C, MUC17, KCNN4, VWA7, ALDH3A1, HLA-G, OSR1, PLA2G2C, ESPNL, OTP, CASQ1, CLEC18B, LRRC25,
SLC38A3, PGR, SEC14L3, CHI3L1, PLA1A, SST, FAM135B, MORN5, HTR1B, SDS, DRC1, POTEJ, CEACAM16, GJB5, KCNJ10, PRRX1, DHRS7C, OR13A1, POTEF, MAPK11, LPAR5, CARD9, TECRL, LRRC24, PLGLB2,
HHIPL2, NUTM2B, GNG8, MFSD6L, HSPB9, CMTM2, TSKS, GALNT15, RHAG, KCNC2, WFDC10A, HAL, KLHL10, FAM47E, KIAA0753, IPMK, EPHB1, MROH8, DAB2IP, RSRC1, SARS1, NUBPL, RBP5, KDM2A, PKD1L2,
DDC, ANKRD42-DT, CLCA1, ASXL3, PRICKLE4, MGARP, BMX, FETUB, ZNF628, COL9A3, ADAMTS12, ZNF674, SDAD1, DHX9, EIF5B, CADM3, RHOXF1, SMU1, WASHC5, CYGB, FOXN4, MCU, NXN, MSN, ASB7,
ZC2HC1A, WDR12, ZNF780B, LINGO3, ADGRD1, CHD5, IFI16, FAM181B, FAM131C, ARSD, IGFBP3, BACE1, ARL17A, SUPT20H, PAQR9, BOP1, IMMP1L, BCL2, PPFIA1, NAA30, NES, LAMA5, DNAI3, NFE2L3, FBXO28,
ZIC1, GLB1L2, NCKIPSD, STK25, CYP19A1, APOE

Decreased expression (97):
EXOC3, LAMP3, CHAD, FGF18, TUBB8, FZD1, SPATS1, NFIX, PAX7, FXYD2, LY6G5C, PIWIL3, TSHR, TPH1, DPPA3, ZFX, LRRC63, CCDC121, YPEL4, EBF3, ACOX2, USH1G, PCDHGA5, ISM2, TMEM229A,
PRSS33, CHRD, GBX2, ARG1, MFSD12, KLF1, EIF2S3B, HCRTR1, LOC124902436, ZFP57, PNMA5, PDE1B, ADAM33, IL17C, FBLN2, PPP2R5D, ARHGAP33, BNIP3L, C16orf86, LYG1, COL12A1, SLC1A1, INTS4, MVB12B, PLEKHA2,
GNA14, GUCY1B1, PIGG, NEDD4L, GMFB, GLS, GABPA, OR2A14, ABHD17A, UBE2V1, ZNF843, OAF, POLR1E, GCDH, VMAC, DRP2, MT1G, TM2D2, EMC7, ZNF814, TIMM21, NDUFS8, STAT5B, TRMT9B, ADRA1D,
CLC, SKIL, PTGES3, LCORL, TXN, MRPL22, ZNF324B, SERTM1, CEACAM19, TUBB, TRIM56, FAHD2B, PMS2, HIPK1, XKR6, TAF5, ATG2B, ZNF221, SNRNP70, DDIT4, UQCRFS1, PRSS8
